Organism: Mus musculus
Source: Enrichr library RummaGEO DrugPerturbations 2025
Set type: genes differentially expressed after treatment with a drug or compound
Resource: https://rummageo.com/

Up-regulated or higher (1235):
2510039O18Rik, 4833439L19Rik, 6430548M08Rik, Aacs, Aars1, Abcb6, Abcc4, Abce1, Acaa2, Acaca, Acd, Aco1, Aco2, Acot13, Acox1, Acsl1, Acsl3, Acsl4, Acsl6, Acss2, Actg1, Actn2, Actr1b, Adcy1, Adgrg1,
Adgrl3, ADH1C, Adh5, Adi1, Adipor2, Afdn, Aff4, Afg3l2, Aga, Agbl4, Agfg1, Agpat2, Ahcyl1, Ahcyl2, Aifm1, Ak2, Ak6, Akap12, Akt1s1, Aldh18a1, Aldh1l1, Aldh1l2, Aldh2, Aldoc, Alpl,
Als2, Ammecr1l, Amot, Ank2, Ank3, Ankhd1, Ankrd12, Ankrd40, Anks4b, Ap1b1, Ap2a1, Ap3b1, Ap3d1, Apc, Apex1, Apob, App, Aqp8, Aqr, Arf1, Arf3, Arfgef2, Arhgap12, Arhgap35, Arhgap44,
Arhgdia, Arhgef12, Arhgef6, Arl15, Arl8a, Arl8b, Armc1, Armcx1, Armcx3, Arpc1b, Arrb1, Arsa, Arsb, Asah1, Asap1, Asb13, Ascc3, Asns, Tat, Ate1, Atf4, Atf5, Atf7ip, Atg3, Atg9a,
Atg9b, Atp11a, Atp11b, Atp13a3, Atp1a1, Atp1a3, Atp1b1, Atp1b3, Atp2a2, Atp5f1a, Atp5f1b, Atp5f1c, Atp5mc1, Atp5po, Atp6ap1, Atp6ap2, Atp6v0a1, Atp6v0b, Atp6v0c, Atp6v0d1, Atp6v0e, Atp6v1a, Atp6v1b2, Atp6v1c1, Atp6v1d,
Atp6v1e1, Atp6v1f, Atp6v1g1, Atp6v1h, Atp7b, Atraid, Atrnl1, Atxn1, Atxn10, Atxn1l, Atxn2, Avl9, B3galt2, Bace2, Bbs9, Bcr, Bdh1, Bex2, Bhlhe40, Bid, Blnk, Bltp3b, Bmp2k, Boc, Bpnt1,
Brip1, Btg1, Btg2, Bud31, C2cd2l, Ca13, Ca5b, Cab39, Cabcoco1, Cacna1c, Cacul1, Cadm2, Cadps, Cald1, Camk1d, Card19, Cars1, Casp9, Cbr1, Ccdc127, Ccdc22, Ccdc93, Ccl19, Ccng1, Cd24a,
Cd63, Cdh2, Cdh7, Cdk4, Cdkl1, Cdkn2b, Cds1, Cerk, Cers1, Cert1, Cetn2, Cgn, Chac1, Chaf1b, Chchd10, Chic1, Chm, Chmp2b, Chmp3, Chmp7, Chp1, Cib1, Cited2, Clasp2, Clcn4,
Clcn5, Clcn6, Clcn7, Cldn1, Clic4, Cln5, Cln6, Clstn2, Clta, Cltc, Cltrn, Cluh, Clxn, Cngb3, Cnnm1, Cntn1, Cntrob, Cobll1, Cog7, Col6a5, Commd10, Commd4, Commd6, Commd9, Comt,
Comtd1, Coprs, Cops3, Coq7, Coro1b, Coro2b, Coro7, Cox10, Cox6b1, Cox7b, Coxfa4, Cpeb1, Cpeb3, Cplx1, Cpne3, Cpped1, Cpt1a, Cracd, Crat, Creb3, Crebrf, Creg1, Cs, Cstb, Ctdsp2,
Ctif, Ctnnd2, Ctns, Ctsa, Ctsb, Ctsd, Ctsl, Ctsz, Ctxnd1, Cuedc2, Cul2, Cuta, Cxcl16, Cyb5b, Cyfip2, Cyp51, Cystm1, Dab1, Dagla, Dazap2, Dbi, Dctd, Ddit4l, Ddt, Ddx25,
Ddx39a, Ddx3x, Ddx52, Degs1, Dennd2b, Dennd4c, Dgcr2, Dgke, Dhcr24, Dhcr7, Dhrs1, Diaph2, Dio1, Dmbt1, Dnaaf9, Dnah6, Dnajc13, Dnajc6, Dnm3, Dock10, Dock11, Dock9, Dohh, Dok5, Dpp10,
Dpp4, Dpp6, Dpp7, Drd1, Drosha, Dsel, Dtna, Dtnbp1, Dtx1, Dusp1, Dusp18, Dusp3, Dynll2, Dyrk1a, E2f1, Echdc1, Eef1a2, Eef2, Eef2k, Efcab14, Efr3a, Egln2, Egr1, Egr2, Eif2ak4,
Eif2s2, Eif4ebp1, Eif4g1, Eif4g2, Eif5a2, Elf1, Elovl1, Elovl6, Enah, Enpep, Enpp2, Enpp3, Enpp5, Entpd5, Entrep1, Epb41, Nbl1, Epb41l3, Epb41l4b, Epg5, Epha5, Epha7, Eprs1, Eps15, Erc2,
Erich6, Esd, Esrrg, Exph5, Eya1, F2rl1, Fads1, Fads2, Faf1, Fam117a, Fam120a, Fam13a, Fam171b, Fam217b, Fam50a, Fam53c, Fam76a, Fam91a1, Fasn, Fbxl5, Fbxo10, Fbxo33, Fbxo44, Fcsk, Fdft1,
Fdps, Fez2, Fgf12, Fhip1a, Fhod3, Fig4, Flcn, Fmo2, Fnip1, Folr1, Fos, Fosb, Foxk2, Frmd3, Frmpd4, Frrs1, Fstl5, FTL, Fuca2, Fundc2, Fuom, Fxyd2, Fzd6, G6pc2, G6pdx,
Gaa, Gabarap, Gabarapl1, Gabrb3, Galc, Galk2, Galnt12, Gapdh, Gars1, Gas2, Gatm, Gba1, Gc, Gcat, Gdap1, Gdap1l1, Gdap2, Gdf11, Get3, Gfm1, Gga2, Ghdc, Ghitm, Gk5, Glis3, Glmp,
Glul, Glyr1, Gmnn, Gmppa, Gne, Gnl3, Gnl3l, Gnpda1, Gnptab, Gnptg, Gns, Gosr1, Got1, Got2, Gpd1l, Gpr137b, Gpr85, Gprc5c, Gpt2, Grina, Grk5, Grn, Grtp1, Gsk3b, Gstt1,
Gtf2h1, Gtf3c3, Gyg1, H1f0, H1f2, Hadh, Hapln4, Hbs1l, Hdac6, Hddc2, Hdlbp, Heatr1, Heatr5b, Hectd1, Hectd3, Herpud1, Herpud2, Hexa, Hexb, Hexim1, Hhip, Hipk3, Hmgcr, Hmgcs1, Hmox1,
Cpd, Hook1, Hpgds, Hps3, Hs1bp3, Hsd17b4, Hsd17b7, Hsdl1, Hsdl2, Hspa4l, Hspa9, Hspd1, Hspe1, Hsph1, Iah1, Iapp, Iars1, Iars2, Ide, Idh1, Idh2, Idh3b, Idi1, Ier2, Ifi30,
Ifngr2, Igf2r, Igfbp2, Igfbp7, Ihh, Impact, Inpp4a, Insig1, Irak4, Irf2bp2, Irs2, Islr2, Itga3, Itgb1bp1, Itm2a, Bri3, Itpr2, Itprid2, Jak1, Jakmip2, Jcad, Jdp2, Jph3, Jun, Junb,
Kank1, Kcnab3, Kcnc2, Kcnf1, Kcnh7, Kcnip1, Kcnip3, Kcnip4, Kcnk16, Kdm7a, KIAA0930, KIAA1217, Kidins220, Kif1a, Kif21a, Kif24, Kifc3, Klf11, Klf13, Klf3, Klf6, Klhl24, Klhl32, Kmt5a, Kpna6,
Lactb2, Lamp1, Lamp2, Lamtor1, Lamtor3, Lamtor5, Laptm4b, Large1, Larp1, Larp4, Lct, Ldb2, Ldhb, Ldlr, Lgals8, Lgi2, Lgr4, Lhfpl4, Lima1, Tgs1, Lipa, Lman2, Lmbrd1, Lnp1, Lnx2,
Lonp1, Lpar2, Lpcat3, Lpgat1, Lpin1, Lpl, Lrp10, Lrp3, Lrpprc, Lrrc58, Lss, Ltap1, Ltbr, Ltv1, Lyve1, Madd, Maff, Mafk, Magi2, Man1a, Man1c1, Man2a1, Man2b1, Manba, Map1lc3b,
Map3k15, Mapk4, Mapk6, Mapk8, Mapk8ip2, Mapt, Mars1, Mboat2, Mcf2l, Mcm2, Mcm4, Mcm6, Mcoln1, Mef2d, Megf9, Mff, Mfhas1, Mfn1, Mfn2, Mfsd1, Mgat4b, Mgat5, Mgrn1, Mgst1, Mgst3,
Micu1, Mien1, Mims2, Minar2, Mindy2, Mkrn2os, Mospd2, Mpc1, Mpdz, Mpp7, Mreg, Mrgpre, Mroh1, Mrpl12, Mrpl36, Mrpl39, Mrps6, Msmo1, Mt3, Psap, Mtch2, Mtdh, Mthfd1, Mthfr, Mtmr6,
Mtmr7, Mtnr1b, Mtss2, Mtus1, Mvb12b, Mvd, Mvk, Mybbp1a, Myo10, Myo18a, Myo5a, Myo7b, Mysm1, Naga, Nampt, Nap1l5, Napa, Nars1, Nat10, Ncdn, Nckap1, Ncoa1, Ncoa7, Ncor1, Ndel1,
Ndrg1, Ndrg3, Ndrg4, Ndufa6, Ndufaf4, Nefl, Nefm, Nek2, Neurl1a, Nf2, Nhp2, Ninj1, Nipal1, Nipal3, Nit2, Nkiras2, Nkx3-1, Nmt2, Noct, Nolc1, Nop10, Nopchap1, Npas4, Npc1, Npc2,
Nploc4, Nqo2, Nr1h4, Nr4a1, Nrip1, Nrk, Nrp2, Nrsn1, Nsdhl, Nsun2, Nt5c2, Ntm, Nuak1, Nup93, Nupr1, Ociad2, Ogdh, Ogdhl, Opa1, Optn, Orai2, Osbpl1a, Ostm1, Otud7a, Oxct1,
P2rx4, Pacsin1, Padi2, Pafah2, Pak1ip1, Pank3, Papss2, Paqr7, Parva, Patj, Pbxip1, Pcdh10, Pcdh17, Pcdh20, Pcdh7, Pcdha10, Pcdha12, Pcdha8, Pcdhb15, Pck2, Pcmtd1, Pcsk9, Pcyt1a, Pcyt2, Pdcd6ip,
Pdha1, Pdhb, Pdlim5, Pdp2, Pdxk, Pdzk1ip1, Pepd, Pes1, Pgd, Phf10, Phgdh, Phlpp1, Phyhip, Pi4ka, Pigm, Pik3cb, Pik3r1, Pik3r2, Pik3r3, Pikfyve, Pip4k2c, Pip4p1, Pip4p2, Pip5k1b, Pitrm1,
Pkn1, Plaa, Plbd2, Pld3, Plekhb2, Plekhh2, Plin2, Plpbp, Plppr4, Pls3, Plxna2, Plxnb2, Pmm2, Pmvk, Pnpla6, Pnrc1, Podxl2, Polr2b, Polr2g, Polr3k, Ppargc1a, Ppfibp1, Pphln1, Ppif, Ppm1b,
Ppm1d, Ppm1h, Ppm1l, Ppp1r15a, Ppp1r15b, Ppp1r1a, Ppp2r2c, Ppp2r3a, Ppp2r5b, Ppp3r1, Ppt1, Prag1, Prdx1, Prelid1, Prkaa2, Prkacb, Prkca, Prkg1, Prkx, Prom1, Prox1, Prps2, Prrg4, Cap1, Prxl2a,
Prxl2b, Prxl2c, Psat1, Psd3, Psenen, Psmc1, Psmd8, Psme4, Psph, Pstpip2, Ptbp1, Ptger3, Ptp4a1, Ptp4a2, Ptpn23, Ptprm, Pyurf, Qdpr, Qpct, Rab17, Rab1a, Rab39b, Rab3c, Rab3gap1, Rab7,
Rabep1, Rabepk, Rabgap1, Rad50, Rad9a, Ralb, Rap1gap, Rap1gap2, Rap1gds1, Rasd1, Rasd2, Rbbp4, Rbm19, Rbms1, Rbp3, Rcan2, Rcan3, Rcbtb1, Rdh11, Rdx, Reep3, Rell2, Reln, Renbp, Rere,
Retreg1, Retreg2, Retreg3, Rgs7bp, Rhbdd1, Rhoq, Rhpn2, Rida, Rimkla, Rims2, Rlig1, Rmc1, Rmnd5b, Rnase4, Rnasek, Rnf13, Zfp36, Rnf152, Rnf157, Rnf185, Rnf20, Rnf227, Rnf6, Rnft1, Ro60,
Rora, Rorc, Rpl18a, Rpp25, Rps27a, Rps28, Rps6ka1, Rps6ka3, Rragb, Rragc, Rragd, Rrp1, Rrp12, Rspo1, Rtn4, Sacm1l, Samd8, Sars1, Satb1, Sc5d, Scg2, Scnn1b, Scpep1, Scrn1, Sdcbp,
Sec14l1, Selenot, Sema3c, Sema4a, Sema6a, Sephs2, Septin3, Serf2, Serinc5, Serpina7, Sesn2, Setbp1, Sez6l, Sfxn1, Sgip1, Sgpl1, Sgsh, Sgsm3, Sgta, Sh2d4b, Sh3bgrl2, Sh3gl2, Shc2, Shmt1, Shmt2,
Siah2, Sigirr, Sipa1l3, Sirt2, Six4, Slc12a2, Slc12a7, Slc16a10, Slc18a1, Rfc1, Slc1a4, Slc22a23, Slc24a2, Slc25a1, Slc25a12, Slc25a13, Slc25a39, Slc25a4, Slc25a44, Slc25a5, Slc25a51, Slc26a1, Slc26a3, Slc31a1, Slc35b4,
Slc35f5, Slc35f6, Slc35g1, Slc35h1, Slc38a2, Slc38a4, Slc38a6, Slc38a7, Slc39a6, Slc3a2, Slc40a1, Slc44a1, Slc49a4, Slc4a10, Slc4a2, Slc5a6, Slc6a15, Slc6a19, Slc6a8, Slc6a9, Slc7a14, Slc7a3, Slc7a1, Slc7a2, Slc7a5, Slc7a8, Slco2a1,
Slco3a1, Slco5a1, Slmap, Smcr8, Smim24, Smim30, Smoc1, Smyd3, Snap91, Snca, Sncb, Sntb2, Snx1, Snx12, Snx2, Snx21, Snx25, Snx30, Snx8, Soat1, Sobp, Socs6, Sord, Speg, Spg21,
Sphkap, Spire1, Spmip3, Spocd1, Spock1, Spring1, Sptbn1, Sptbn4, Sqle, Sqstm1, Srd5a1, Srebf2, Srf, Srm, Srpk2, Srxn1, Ssu2, St13, St6gal2, St6galnac4, Stard4, Stard7, Stat5a, Stat5b, Stk4,
Stmp1, Strbp, Stt3b, Stx3, Stx4a, Stx7, Stxbp1, Stxbp2, Sucla2, Sult4a1, Susd4, Sv2a, Svip, Synpo, Syp, Syt14, Syt7, Sytl4, Tacc1, Tacc2, Tacr1, Tanc1, Tanc2, Tbc1d20, Tbc1d22a,
Tbc1d24, Tbc1d8, Tbc1d9, Tbcd, Tbk1, Tceal3, Tceal5, Tceal8, Tceal9, Me1, Tcn2, Tcp1, Tecr, Tex15, Tfdp2, Tfrc, Tgfbr3, Thbd, Thoc5, Thumpd1, Timm29, Timm8b, Tkt, Tlcd4, Tlk1,
Tmbim6, Tmem106b, Tmem123, Tmem126a, Tmem127, Tmem131, Tmem135, Tmem144, Tmem151a, Tmem178b, Tmem183a, Tmem185b, Tmem19, Tmem192, Tmem254, Tmem64, Tmem97, Tmod1, Tmod2, Tmsb4x, Tnk2, Tnks2, Tnr, Tollip, Tom1,
Tom1l1, Tom1l2, Topors, Tor3a, Lcp1, Tpp1, Tprg1l, Trappc10, Trappc3, Trappc8, Trim37, Trio, Trnp1, Trp53inp1, Trp53inp2, Trpm7, Trpv2, Tshz1, Tspan8, Tspyl2, Tspyl5, Ttc3, Ttc39b, Ttc7b, Ttll7,
Ttyh2, Tuba1a, Tuba8, Txnrd3, U2surp, Uap1l1, Ubap2l, Ube2j2, Ube2k, Ube2q1, Ube3c, Ubn1, Ubr3, Ubxn1, Ucn, Uhmk1, Uqcrh, Uqcrq, Urod, Usp24, Usp32, Usp45, Usp6nl, Utp15, Utrn,
Uvrag, Vac14, Vcp, Vdac1, Vdac2, Vegfb, Vldlr, Vma12, Vps11, Vps18, Vps26a, Vps26c, Vps29, Vps33a, Vps35, Vps35l, Vps41, Vps50, Vta1, Washc1, WASHC2C, Washc5, Wasl, Wbp2, Wdfy1,
Wdr1, Wdr12, Wdr17, Wdr31, Wdr35, Wdr36, Wdr59, Wdr7, Wdr81, Wdsub1, Whrn, Wls, Wnt4, Wsb2, Wwox, Wwp1, Wwp2, Xpot, Xylb, Yars1, Yes1, Yif1b, Zdhhc2, Zfand5, Zfp106,
Zfp365, Zfp503, Zfp91, Zhx2, Zmiz1, ZNF317, Zyx

Down-regulated or lower (625):
Aatk, Acly, Actn4, Adcy7, Add2, Agbl3, Ahi1, Aim2, Ak5, Akap8, Alg8, Alkbh1, Amhr2, Anapc2, Anapc5, Ank, Ankle1, Ankrd37, Anln, Anp32e, Anxa4, Anxa6, Ap3b2, Apbb3, Hap1,
Aplp1, Aptx, Areg, Arhgap19, Arhgap27, Arhgap33, Arhgap36, Arhgef1, Arhgef15, Arhgef2, Asb4, Astn1, Astn2, Atad5, Atg16l2, Atp12a, Atxn7l2, Aurkb, B3gnt3, B4galt2, Baiap3, Banp, Barhl1, Bcl6b, Bhlha15,
Birc5, Bmp1, Bok, Bora, Brca1, Brd3, Brinp2, Brip1, Btbd2, Btbd8, Bub1b, Bub3, C2cd4c, Camta1, Capn15, Card11, Carmil2, Casp7, Castor2, Cblb, Cbs, Cbx2, Cc2d2a, Ccdc112, Ccdc134,
Ccdc184, Ccdc186, Ccdc62, Ccdc82, Ccna2, Ccnf, Ccnl2, Cd28, Cdc42se2, Cdc45, Cdc6, Cdca2, Cdca3, Cdh23, Cdh24, Cdh4, Cdhr5, Cdk2, Cenpk, Cenpm, Cenpn, Cenpt, Cep112, Cep131, Cep135,
Cep152, Cep55, Cep57l1, Cep72, Cep95, Cfap96, Chgb, Chid1, Chst11, Chtf18, Cish, Ckap4, Clasrp, Clca2, Cldn11, Clk2, Clspn, Cmc2, Cnih2, Cnpy2, Cntln, Col11a2, Col13a1, Col20a1, Col27a1,
Col6a3, Colec12, Cpe, Cpsf6, Cpsf7, Creb3l2, Crhr1, Crip2, Cryba2, Csf1, Csrnp2, Ctc1, Ctcf, Gip, Dbh, Dcbld1, Dck, Dcx, Ddost, Ddr1, Ddx39b, Derl3, Dhrs11, Dip2b, Dlg4,
Dlgap5, Dlk1, Dmbx1, Dna2, Dnah9, Gpt, Dpf1, Dpf2, Dpysl3, Drc4, Dtl, Dtx2, Dtx3l, Dtymk, Dusp7, DYNLT2, E2f2, E2f7, Ebpl, Ece1, Edem1, Efcab5, Efna2, Eif4g3, Emc1,
Emd, Eme1, Eml4, Emsy, Enkd1, Epx, Etv1, Evpl, Exoc6b, F13a1, Fam161a, Fam161b, Fam53a, Fancd2, Fbxo42, Fbxo5, FCGR1A, Fdxr, Fgfr2, Fibcd1, Fignl1, Flt3l, Fmnl3, Fnbp1, Fnbp1l,
Foxm1, Frmd4b, Fubp1, Fus, Fxr2, Fzr1, Gadd45b, Gcg, Gdi1, Gen1, Gipr, Gli2, Gmnn, Gnb2, Gng12, Gopc, Gpaa1, Gpc4, Gpd2, Gpr179, Gpr50, Gpx1, Gpx3, Gramd1a, Grik5,
Grk3, Gtf3c5, Gtpbp1, Gtse1, H2az2, Haus5, Hjurp, Hmgn2, Hnrnpa1, Hnrnph3, Hnrnpr, Hr, Hrob, Ice2, Ift122, Igfbp4, Igfbpl1, Igsf1, Igsf8, Il5, Incenp, Ino80e, Insrr, Irak1, Itm2c,
Itpr3, Itprid1, Ivns1abp, Izumo4, Kcnh1, Kcnk9, Kcnt1, Kdm2a, KIAA1755, Kif11, Kif15, Kif18b, Kif22, Kif23, KIF4A, Kmt2b, Kmt5b, Kndc1, Kptn, Lamb1, Lamp3, Lcp2, Ldb1, Lfng, Limk1,
Lipe, Lmnb1, Lmo7, Lrrn4, Lrp5, Lrrc45, Lrrc56, Luc7l, Luc7l2, Mad2l1, Map1s, Gck, Map4k2, Mapk10, Mapk14, Mapk15, Marcksl1, Mark2, Mast1, Matcap1, Matk, Mb21d2, Mbd4, Mcm10, Mcm8, Mcph1,
Melk, Meltf, Mettl16, Mettl25b, Mical2, Mis12, Mki67, Mlec, Mllt11, Mlxipl, Mmd2, Mns1, Mpp2, Mrc2, Msh5, Mtcp1, Mttp, Muc19, Mxd3, Mxd4, Mybl2, Mycbp, Myh15, Myh4, Mylip,
Myo15b, Myo16, N4bp1, N4bp2, Nacad, Nanos1, Ncam1, Ncapd2, Ncapd3, Ncapg, Ncaph, Ndc80, Nde1, Neil3, Neo1, Nfkb2, Nfya, Nfyb, Nmral1, Nop56, Notum, Npepl1, Npm3, Nrbp2, Nrip3,
Nrxn2, Nsd2, Nsg1, Nsmce1, Nt5dc2, Ntrk2, Nup107, Nup155, Nup85, Nxf1, Odc1, Ostn, P4hb, Pak3, Pappa2, Parp8, Parp9, Pax2, Pbk, Pbx2, Pclaf, Pcsk1, Pde10a, Pde1c, Pde7b,
Pdia4, Pdia6, Pdxp, Pdyn, Per2, Pfkfb3, Pfn4, Phf24, Phldb1, Phlpp2, Phrf1, Pias3, Pidd1, Piezo1, Pik3c2g, Pitpnm1, Pkmyt1, Pla2g4c, Plagl1, Plcb2, Plcb3, Plec, Plekha2, Plekhg1, Plekhg2,
Plekhg4, Plk2, Plk4, Plod3, Plpp5, Plxnb1, Pmf1, Pnma5, Pnma8a, Pnma8b, Pogz, Pold2, Poli, Rbp4, Ppcdc, Ppm1m, Ppp1r18, Pprc1, Prc1, Prdx4, Prkab2, Prmt1, Prmt7, Prpf40b, Prpf4b,
Prr11, Prrt2, Psd, Psmb8, Psmb9, Ptov1, Ptpa, Ptprh, Ptprn, Ptprz1, Racgap1, Rad51c, Rad54b, Rapgef4, Rasa3, Rasgef1c, Rasgrf1, Rasgrf2, Rasgrp1, Rbfox2, Rcn1, Rcn3, Rcor2, Recql4, Rfc2,
Rfc5, Rfwd3, Rfx1, Rfx2, Rgs9, Rhbdd2, Rhno1, Rhoc, Rnase12, Rnf114, Rnf121, Rngtt, Rpgr, Rpn2, Rprd1a, Rrm1, Rrm2, Rtel1, S100pbp, Safb2, Samd14, Samd5, Sapcd2, Sass6, Saxo6,
Scn9a, Sct, Sdf4, Sdk2, Selenoh, Selenom, Selenon, Selenow, Senp1, Sephs1, Serping1, Sez6l2, Sh2b3, Shcbp1, Sin3b, Six3, Ska1, Ska2, Skil, Skp2, Slbp, Slc15a2, Slc16a12, Slc16a6, Slc25a22,
Slc25a28, Slc29a4, Slc2a13, Slc38a1, Slc38a5, Slc43a3, Slc9a5, Slit3, Slx4, Smad7, Smc1b, Smc5, Smpd3, Smtn, Smurf2, Snrnp48, Xdh, Sox8, Spag5, Spc24, Sptan1, Srcin1, Srrm1, Srrt, Srsf7,
Ssc5d, Ssr4, Sstr3, Sstr5, Stard13, Stmn1, Stt3a, Stx16, Sugp2, Sulf2, Suox, Suv39h1, Sv2c, Sycp3, Syne4, Synj2, Syt11, Syt13, Syt9, Tacc3, Taf4, Tardbp, Tasor, Tbc1d16, Tbc1d2b,
Tcaim, Tcp11, Tgfa, Thbs3, Thra, Ticrr, Tigd3, Timeless, Tle2, Tmem107, Tmem163, Tmem214, Tmem229b, Tmem260, Tmem39a, Tmem80, Tnrc18, Tns2, Tns3, Tonsl, Top2a, Tppp3, Tra2a, Traip, Trh,
Trim17, Trim28, Trim39, Trim46, Trim66, Trp53, Trpm5, Tspan7, Ttyh3, Tuba1b, Tubb4a, Txnip, Tyms, U2af1, Ubp1, Uggt1, Ugt8a, Ulbp1, Unc5d, Usp10, Usp11, Usp21, Usp22, Usp42, Usp49,
Vezt, Vkorc1, Vwa5b2, Wdhd1, Wdr76, Wipi1, Xkr5, XNDC1N, Rad51, Xrcc3, Xrcc6, Ybx2, Zbtb8a, Zcchc18, Zcchc24, Zcwpw1, Zfp217, Zfp326, Zfp523, Zfta, ZNF395, ZNF782, ZNF839, Zwilch

Gene list: GSE131887 1 V 4 DOXYCYCLINE MOUSE
Study: GSE131887
